MYT1L
Homo sapiens, CM4AI KOLF21J CRISPRi Gene Perturbation Atlas, Harmonizome

Up-regulated genes (201):
AVPI1, UBA1, LOC124901872, LYZ, DUSP8, NUTM2D, ASDURF, CYP2E1, CIART, KCNV1, GAS2L2, COXFA4L2, ESX1, SERPINC1, LRRC74B, PCDHGB2, IL2RB, OXSR1, INPP5E, CXCL16, TNFRSF9, SPINK4, CLUL1, LMX1A, CGB3,
SCO2, DGCR6, KCNJ9, RPN2, CYTH4, SCNN1B, POTEI, TBX15, FNBP1, ST8SIA4, WNT9B, ANAPC2, PHOX2A, ZNF721, SERPINA10, MSX2, CMTM5, NTMT1, TEX12, PRH2, QRICH2, LRIG3, TNFRSF12A, OXGR1, KHDC3L,
SLC12A3, CRYGA, GIMAP4, OR10A3, PRB4, SPEGNB, FUZ, ZNF132, CHRND, H2AP, OR2A7, AICDA, MOSMO, GJE1, LILRB3, CTXN1, GATA3, NCF1, RNF224, B3GNT6, COMMD8, CHST5, NOD2, PCDHGA9, MYBPHL,
CLEC6A, SLC22A16, PRB2, TGM6, SLC31A2, TPR, HBD, C1orf146, SLC17A6, PIWIL3, GALNT15, ANKRD34C, GRAP, PSD2, FAM177B, MUC5B, LHX2, COL16A1, CXCR6, GTF3C1, DUOX2, KCNA1, LOC122526780, PRTN3, SPATA31H1,
ZC3H6, H2AC1, TRPA1, SERPINA5, ASPA, CLDN18, RSPO1, FER1L6, CASP5, FUT6, ANXA10, RUFY2, SLC2A2, SLC52A1, TMEM259, NT5C1A, ERICH6B, NOTCH2NLR, AREL1, MEF2A, PCDHA2, C1QL2, UBE2NL, TAS2R13, PRDM1,
MAPK11, GCNT3, TMIGD1, VAPA, FAM237B, ZC2HC1B, ATP6V0D2, GBP3, HPX, COL20A1, FAM170A, NKX6-2, PRKAG1, TMEM31, MRGPRE, H3-7, OSMR, TUBD1, TEKT2, PARP3, GC, TRIM28, CYP3A4, ADAMTSL5, TDRD6,
CD69, ZNF492, ZNF98, FOXD1, CEMP1, CHAT, ASCL1, IL25, ARL14EPL, BMP5, THEMIS, SLC2A10, EIF1AD, CYP2A6, RLBP1, REELD1, SHCBP1L, KIF19, ZPLD1, SLC30A4, TBC1D3I, TMIGD2, SLC35G6, SMIM36, AGT,
FAM209B, KCNA2, CIRSR, MRLN, OR14A16, IWS1, TUBA3E, TREML1, XCR1, LTK, NIPAL4, VWA3A, DRD2, IL22RA2, PNLIPRP2, CCDC27, CDCP2, LGALS14, VN1R1, CIMIP2C, DMRTC1, TMEM234, DCT, CYBB, GOLPH3,
SETD9
